wortmannin-5240
Homo sapiens, Enrichr library Old CMAP

Set type: genes differentially expressed after treatment with a drug or compound
Resource: http://www.broadinstitute.org/cmap/

Up-regulated or higher (100):
- SLC35D1 (solute carrier family 35 member D1)
- SIPA1L1 (signal induced proliferation associated 1 like 1)
- DNMT3A (DNA methyltransferase 3 alpha)
- VAMP5 (vesicle associated membrane protein 5)
- PPIL2 (peptidylprolyl isomerase like 2)
- GP2 (glycoprotein 2)
- SOS2 (SOS Ras/Rho guanine nucleotide exchange factor 2)
- CAMK1 (calcium/calmodulin dependent protein kinase I)
- ABL2 (ABL proto-oncogene 2, non-receptor tyrosine kinase)
- SEMA3F (semaphorin 3F)
- APBB2 (amyloid beta precursor protein binding family B member 2)
- CFLAR (CASP8 and FADD like apoptosis regulator)
- KCNJ5 (potassium inwardly rectifying channel subfamily J member 5)
- CAV1 (caveolin 1)
- STON1 (stonin 1)
- FUT6 (fucosyltransferase 6)
- RAB3IL1 (RAB3A interacting protein like 1)
- MSL3 (MSL complex subunit 3)
- RGS12 (regulator of G protein signaling 12)
- FAM174B (family with sequence similarity 174 member B)
- MAP3K8 (mitogen-activated protein kinase kinase kinase 8)
- NDRG2 (NDRG family member 2)
- NF1 (neurofibromin 1)
- SH3BP2 (SH3 domain binding protein 2)
- BRF1 (BRF1 general transcription factor IIIB subunit)
- HCAR3 (hydroxycarboxylic acid receptor 3)
- CAMK1D (calcium/calmodulin dependent protein kinase ID)
- TP63 (tumor protein p63)
- CASP2 (caspase 2)
- PKD1L1-AS1 (PKD1L1 antisense RNA 1)
- KLHL24 (kelch like family member 24)
- WSCD1 (WSC domain sialate O sulfotransferase 1)
- PLD2 (phospholipase D2)
- CTIF (cap binding complex dependent translation initiation factor)
- GSTA4 (glutathione S-transferase alpha 4)
- SAA3P (serum amyloid A3, pseudogene)
- COPG2IT1 (COPG2 imprinted transcript 1)
- TBC1D19 (TBC1 domain family member 19)
- CD47 (CD47 molecule)
- LMF2 (lipase maturation factor 2)
- WDFY3 (WD repeat and FYVE domain containing 3)
- VPS37A (VPS37A subunit of ESCRT-I)
- HCFC1 (host cell factor C1)
- HNRNPD (heterogeneous nuclear ribonucleoprotein D)
- BORCS6 (BLOC-1 related complex subunit 6)
- ZNF589 (zinc finger protein 589)
- ZNF862 (zinc finger protein 862)
- PDK2 (pyruvate dehydrogenase kinase 2)
- IFT140 (intraflagellar transport 140)
- EPB41L4A-DT (EPB41L4A divergent transcript)
- NFKB2 (nuclear factor kappa B subunit 2)
- SEMA3G (semaphorin 3G)
- NEBL (nebulette)
- EIF1AY (eukaryotic translation initiation factor 1A Y-linked)
- ARTN (artemin)
- TOP3A (DNA topoisomerase III alpha)
- PITPNM1 (phosphatidylinositol transfer protein membrane associated 1)
- CEP135 (centrosomal protein 135)
- RYR2 (ryanodine receptor 2)
- NDE1 (nudE neurodevelopment protein 1)
- SLC12A6 (solute carrier family 12 member 6)
- KIZ (kizuna centrosomal protein)
- ZCWPW1 (zinc finger CW-type and PWWP domain containing 1)
- CRY2 (cryptochrome circadian regulator 2)
- ACP3 (acid phosphatase 3)
- VPS9D1 (VPS9 domain containing 1)
- DOK4 (docking protein 4)
- TM4SF1 (transmembrane 4 L six family member 1)
- MTRF1L (mitochondrial translation release factor 1 like)
- KIF3C (kinesin family member 3C)
- MED28 (mediator complex subunit 28)
- XRCC4 (X-ray repair cross complementing 4)
- CUL7 (cullin 7)
- SAMD9 (sterile alpha motif domain containing 9)
- KDM4C (lysine demethylase 4C)
- CALCR (calcitonin receptor)
- PPFIBP2 (PPFIB scaffold protein 2)
- ADARB1 (adenosine deaminase RNA specific B1)
- TP53I11 (tumor protein p53 inducible protein 11)
- TUBA3C (tubulin alpha 3c)
- POU4F1 (POU class 4 homeobox 1)
- CCNG2 (cyclin G2)
- ZNF419 (zinc finger protein 419)
- ITGB3 (integrin subunit beta 3)
- MINDY3 (MINDY lysine 48 deubiquitinase 3)
- SDC3 (syndecan 3)
- PPP1R3C (protein phosphatase 1 regulatory subunit 3C)
- HSD17B11 (hydroxysteroid 17-beta dehydrogenase 11)
- B9D2 (B9 domain containing 2)
- ZBTB25 (zinc finger and BTB domain containing 25)
- SRSF7 (serine and arginine rich splicing factor 7)
- GPR143 (G protein-coupled receptor 143)
- GREB1 (growth regulating estrogen receptor binding 1)
- SLC52A1 (solute carrier family 52 member 1)
- HPN (hepsin)
- DCAF8 (DDB1 and CUL4 associated factor 8)
- MSMB (microseminoprotein beta)
- CD22 (CD22 molecule)
- ARHGAP33 (Rho GTPase activating protein 33)
- LRCH4 (leucine rich repeats and calponin homology domain containing 4)

Down-regulated or lower (100):
B4GALNT1, LRP5L, INO80D, ATP8B2, OR7E156P, LOC729799, SLC68A1, OPA3, MAPKBP1, FOXRED2, OR7E47P, STRA6, PRKAR1B, MTHFD2L, ITGA3, HTR1E, RNF39, ZNF76, FRK, TMEM121, STRN, C10orf95, SLC47A1, TMEM212, F2R,
SKI, TGFB1I1, LIN7B, BMP4, GPX2, TMEM62, MICOS10P1, HS3ST3A1, FAAH, FICD, EHMT1, C1orf105, CLDN15, SMPD2, CPPED1, CCNO, SLC22A14, FAM204A, NOL12, RPGR, CSTA, DYRK3, ASAP1-IT1, DDX31, CCDC69,
SLC2A8, PIM2, KCNF1, ALOX12P2, LY6G6C, SUPT3H, SULT2B1, LYPLA2P1, H1-4, RIN1, STAG3, EXO5, LOC100286895, GPRIN2, SECTM1, MVD, THRAP3, GCNT2, FPGS, POM121, GNB1L, DOC2A, MRM1, MUC3A, LOC729164,
PTDSS2, CXADR, LIN7A, TNS2, GLRA1, METTL16, SLC12A9, PYCR3, FANCC, RASAL1, CLCN5, BMP15, KCTD7, GEMIN8, NPFFR1, PADI1, CYP26A1, SLCO4A1, PPP1R9A, LOC171220, GSTT4, RNF121, QPCTL, COX6A2, ATP10D
